Hydrocortisone
Homo sapiens, Enrichr library LINCS L1000 Chem Pert Consensus Sigs

Set type: genes differentially expressed after treatment with a drug or compound
Resource: https://maayanlab.cloud/sigcom-lincs/#/Download

Up-regulated or higher (249):
ABCG1, ABLIM3, ACO2, ACSL1, ADGRF5, ADH1B, AEBP1, ANGPT1, AOX1, APBB2, APOLD1, AREG, ARHGDIB, ARID5B, ASPN, ATAD2, ATP1A1, ATP1B1, ATP6V1B1, AURKB, BCL6, BIRC3, C3, CALD1, CAPN1,
CAVIN2, CCNA2, CD163, CD55, CD9, CDH16, CDV3, CEBPD, CELF2, CHP1, CILP, CIT, CITED2, CLEC3B, CLIC5, CLTB, COL10A1, COL4A3, CP, CPM, CRYBG1, CTDSPL, CTSH, CYB5A, CYP4B1,
DAPK1, DCN, DDIT4, DEPP1, DHCR24, DICER1, DUSP1, ECM2, EFEMP1, ELANE, EMP1, EMX2, ESRP1, ESRP2, EXPH5, F3, FABP4, FAM107A, FAM120A, FASN, FBLN1, FBLN5, FDPS, FEN1, FGG,
FILIP1L, FIS1, FKBP5, FOLR1, FOXO1, FOXO3, FPR1, FSTL3, FXYD2, GADD45B, GALNT14, GINS1, GLRX, GLUL, GRAMD2B, HAL, HCLS1, HIPK3, HMGB3, HSPB1, IFITM2, IFITM3, IGF1R, IL6R, IL7R,
IMPA2, IRAK3, IRS2, ITGB1BP1, ITGBL1, JADE1, JADE2, KLF2, KLF4, KLF6, KLF7, KLF9, KLK5, KRT7, LOX, LPL, LRRC1, LRRC15, MAOA, MAP3K6, MBD2, MBNL1, MBNL2, MCL1, MCM2,
MFAP5, MGAM, MGMT, MMP19, MPO, MSLN, MT1E, MT1M, MTPAP, MTUS1, MUC1, MUC16, MYC, MYH10, NAMPT, NCOA3, NEDD4L, NEDD9, NFKBIA, NNMT, NOTCH1, NPTX2, NUP85, OGDH, OPN3,
OSBPL1A, OXCT1, OXSR1, PCCB, PDK4, PDSS1, PDZD2, PELI1, PER1, PIEZO1, PKP2, PLEKHA1, PLLP, PLN, PMAIP1, PON3, PPARG, PPL, PRELP, PRKAG2, PTGER3, PTK2B, PTPN1, PTPN3, PVALB,
RAB25, RAF1, RAPGEF5, RASSF4, RCAN2, RDX, RETREG1, RFTN1, RGCC, RGS1, RHOB, RHOD, RPS6KA2, RRM1, RSRC1, RXRA, S100A8, S100A9, S100P, SAP30, SCNN1A, SERPING1, SFRP4, SFTPB, SGK1,
SH3TC1, SIK1, SLA, SLC19A2, SLC1A3, SLC26A2, SLC31A2, SLC38A2, SLCO4A1, SLPI, SMARCD2, SNAI2, SNRK, SOD2, SPOCK2, SPTSSA, SUGCT, SYBU, TACC2, TACSTD2, TBC1D8, TCEAL4, TFCP2L1, TGFBR2, THBS1,
THEMIS2, TIMP3, TIPARP, TJP2, TLR2, TMEM243, TMT1A, TNNC1, TNS3, TP53BP2, TRAPPC3, TRIM14, TSC22D3, TXNIP, UGP2, UQCRFS1, VGLL3, VSIG4, YBX3, ZBTB16, ZFAND5, ZFP36, ZFP36L2, ZHX3

Down-regulated or lower (246):
ABCC1, ACVR1, ADAM19, AHI1, AKAP7, AKR1B10, ALAS2, ALDH1A3, AMIGO2, ANO1, AP1S2, APOBEC3G, ARHGEF2, ARL4C, ASNS, ATF3, ATP6V1D, ATP9A, BCL2A1, BCL3, BEX1, BHLHE41, CACNA1A, CADM1, CANT1,
CCL2, CCNG1, CCR5, CDH17, CDK5RAP3, CDO1, CEACAM5, CEP170, CHI3L1, CHMP2A, CLCN3, CLGN, CLU, CNIH3, COL14A1, COL15A1, CRISP3, CSGALNACT1, CTSB, CX3CR1, CXADR, CXCL1, CXCL6, CXCL8, CYP1B1,
CYP2C9, DDIT3, DIRAS3, DPYSL3, DRC9, DUSP3, DUSP5, DUSP6, DYNLT3, ECE1, ECM1, EFHD2, EGR2, EGR3, ELF3, ENPP1, FEZ1, FKBP11, FOSL1, FOXF1, FTL, FZD7, G0S2, GABRP, GALNT12,
GAP43, GATA6, GATM, GBP2, GCLM, GDF15, GEM, GLIPR1, GNG11, GNPDA1, GOLGA8H, GSPT2, GZMA, GZMB, HAS2, HBEGF, HEPH, HES1, HHEX, HMGCS2, HMOX1, HSPA1A, ID2, ID4, IDH1,
IER2, IER3, IGFBP5, IL33, IL6, INSIG1, ISYNA1, ITGAV, JCHAIN, JUN, KCNJ2, KRT15, LARP6, LBH, LGALS1, LGALS3, LGALS4, LIF, LIPG, LMO4, LPAR6, LRP4, LRRN3, LXN, LY6D,
LY75, MAB21L2, MACF1, MAF, MAGED2, MARCKSL1, MATN2, MDK, MLLT11, MMP1, MMP12, MMP7, MMP9, MPPED2, MSX1, MXRA7, NCALD, NDFIP1, NELL2, NES, NEU1, NKX3-1, NPTX1, NPY, NQO1,
NR0B1, NTRK2, NTS, OLFM4, PAMR1, PBX1, PDE8B, PDLIM4, PEG3, PENK, PFDN5, PGF, PHLDA1, PKIA, PLAU, PLAUR, PLPP2, PLPP3, PNP, PPP1R3C, PRKACB, PROM1, PTGS2, PTHLH, PTN,
PTPRN2, QPCT, RALGDS, RASA1, RBP1, RCN1, RDH11, RELB, RGS3, RGS4, RNF128, RUBCNL, SATB2, SCG2, SCG5, SCGB2A2, SEL1L3, SERPINB1, SERPINB4, SERPINE2, SFRP1, SH2B3, SH3BP5, SLC12A2, SLC7A11,
SMAD3, SMOX, SOX4, SOX9, SPINK2, SPRR3, SQSTM1, STC2, STX1A, SV2A, SYNJ2, SYNM, TBX3, TCF7, TCN1, TFF3, TFPI2, TG, TGFBI, TM4SF1, TM9SF3, TMEM158, TMEM35A, TNC, TNFAIP6,
TNKS2, TPM2, TRIB2, TRIB3, TRIM2, TTC3, TUBB2A, TUBB2B, UBB, UCHL1, UGDH, VCL, VEGFA, VEGFC, VLDLR, VWA5A, WIF1, XPOT, XYLT1, ZCCHC24, ZMIZ1
